SGC-0946
Homo sapiens, Harmonizome dataset LINCS L1000 CMAP Chemical Perturbation Consensus Signatures

Set type: small molecule perturbation
Association: gene-small molecule associations by differential expression of gene following small molecule perturbation
Measurement: gene expression by L1000 assay

Increased expression (1):
E2F2

Decreased expression (1):
CASP10
